Organism: Homo sapiens
Source: Harmonizome dataset NIBR DRUG-seq U2OS MoA Box Gene Expression Profiles
Set type: drug perturbation
Association: gene-drug perturbation associations by differential expression of gene following drug perturbation
Measurement: gene expression by RNA-seq

Increased expression (145):
RPL18A, FAU, COX8A, RPS14, RPLP1, MT1E, RPS15, RPL37A, UBC, ROMO1, RPS27, MYL12B, C19orf33, GSTP1, MYL2, RPLP2, S100A6, COX6B1, SSR4, NDUFA11, S100A2, RPL38, ATOX1, RPL28, RPS5,
PSMB6, RPS3, COX5B, RPS29, KISS1, UBA52, NDUFA3, NDUFB10, SNRPD2, MRPL52, BLVRB, MLF2, UQCR11, CRYAB, RPL35A, NDUFA9, RPS19, TMEM256, MTLN, ID3, MZT2B, IFITM3, GUK1, TGM2, MVP,
ECH1, POLR2L, PYCR1, MFGE8, HMGA1, UQCC3, OAZ1, ALPL, TMEM258, DNPH1, ATP6V0B, YIF1B, COMMD4, RPL41, SNRPB, GALE, TMEM160, LGALS1, MRPL14, PSMB3, RPS10, LRRC75A, TSTD1, UQCR10, ELOB,
FES, RPS9, S100A9, IFI27L2, C12orf57, DTYMK, MICOS13, CALR, RBM38, PTPN11, RPS2, NHP2, NDUFB7, MT2A, TMEM9, NDUFB9, COX6A1, TSPO, CIB1, NME1, A1BG, ATP5MF, PRDX5, LAGE3, MICALL1,
EIF5AL1, ASL, TMBIM6, CHURC1-FNTB, HIGD2A, RPLP0, TNNI3, ZNRD2, C5orf46, CCT7, RPL15, LMNA, BCL7C, PTGES2, IL18, LSM7, MYDGF, MRPL36, ISG15, NDUFC1, ZNHIT1, POLR2F, RPS21, TIMP1, SELENOW,
NEDD8, SHISA5, COX4I1, SF3B5, TMEM147, EIF4EBP1, FKBP2, SSNA1, LAMTOR1, RPS18, RPL39, YIF1A, METTL26, ECI1, RPL37, RORB, SNU13, TMEM165, ARL2, RPSA

Decreased expression (62):
PKM, RPL4, MCM3, NFKBIA, FEN1, NDN, DHRS2, DNMT1, RHOB, PGK1, MAGEA1, ZNF740, HNRNPA2B1, SENP1, RPS4X, TAF7, PTMA, POLR1A, YBX1, EEF1A1, CCT6A, TMED9, TMED10, OSBPL9, PRAME,
SIN3A, POTEF, RXYLT1, ANLN, PCLAF, HNRNPD, AFG3L2, CCN2, HERPUD1, PPM1G, HSPA1A, RRM2, MAGEA3, TPT1, EIF3B, EIF3M, NR2F2, LRRC37B, CCNL2, HNRNPA1, MAGED1, RBPJ, RAN, NSUN2, ATP6AP1,
SPG21, HNRNPAB, GLTP, FHL2, SMIM10L1, YBX3, PPP4R1, KPNB1, RTN4, RPL3, DHRS13, GNL3

Gene list: BB-08-WM33_10uM
Dose=10uM, AM 281, CNR1 antagonist targeting CNR1 (Novartis, 4302962)
Link: https://pubchem.ncbi.nlm.nih.gov/compound/4302962
